Gene set: UBR5 DEPLETION human GSE6015 sample 143
Species: Homo sapiens
Database: Enrichr library Gene Perturbations from GEO
Study: GSE6015
Set type: genes differentially expressed after knockdown, knockout, mutation or overexpression of the named gene
Resource: http://www.ncbi.nlm.nih.gov/geo/

Up-regulated or higher (250):
ST13 SERPINE2 CST3 COX7C FKBP11 RPS11 NDUFB11 NEDD8 COX4I1 VKORC1 BLOC1S1 NDUFC1 RPL18AP3 COA3 RPL36 COX7A2 GNG10 NDUFA3 RTL8C ATP5IF1 GSDME GTF2H5 ATP5PF TMEM59 SAP18
RPS24 RPS27A DEF8 ARPC3 UQCRQ SPOCK1 NDUFS5 LGALS3 IER3 NPC2 GNG5 RPS14P3 SMS RPL5 RPLP0P6 TXN NLRP1 CYP1B1 NME1-NME2 RPS21 RPL34 ATP5MJ ELOB ATP5PD RPL37
REXO2 DYNLT3 NOP10 ID2 RPL19 COX5B SSR4 RPS19 ATP5MG ESD RPL7A NOTCH2NLA PSAP RLIM MEST HEBP1 ANXA1 COX6B1 EIF1B SQSTM1 RPL37A H2AC6 TOMM20 SDC4 RPS15A
ATP5ME UQCRH SF3B5 B2M FNTA CADM1 LRRC17 TMA7 ANXA2P2 MRPL33 MIF COX6C GDF5 SEC61B SDCBP RPL11 ZNF706 RBX1 TMSB10 MAPK6 LOC100505584 DCP2 RPLP1 PRSS23 COX5A
RBPJ ATP6V1F MT1HL1 COX6A1 SHLD2 DYNLRB1 SERF2 PARK7 PITPNB NNMT UCHL1 S100A11 SPARC PIGP RPL12 NDUFB4 ATP6V0E1 NDUFV2 COX7A2L RPL10A TBCA TXNRD1 LAMTOR5 HINT1 NT5E
YPEL5 RPS23 PPIC NDUFB1 RPL35 MMP1 RPS9 RPL6 RPL9 PRDX1 TMEM258 RPS16 GALNT7 NREP HEBP2 TOMM7 NSA2 RPL36A NDUFB2 EMC7 RPS27 MORF4L1 GSTP1 FZD6 RPS25
CUTA H2BC12 COX8A ARCN1 NDUFA1 RPS12 FTH1P5 SERPINB2 SARAF NDUFA13 MYL12B TNFRSF12A SEC31B UQCR11 SOD1 SEM1 DNAJC15 RPL38 ITGAE RPL32 RPS8 UBB GABARAPL2 PDGFC ITM2B
EEF1B2 SLC7A11 AP2S1 RPS29 FAM114A1 MGST3 UQCR10 MT1H MYL6 RPN2 DAD1 UBL5 RPL39 ARMCX6 TIMP1 TSC22D1 MZT2A ATP5MF TNPO1 RPL8 TAX1BP3 RPL26 LGALS1 ATP5F1E NDUFC2
S100A6 PSMD8 RPS26 FAU PRDX4 BNIP3L GABARAP COPZ1 CD99 ATP6V1G1 RPL28 EDF1 MT2A H3P6 CEBPB RRAGC TIMM8B RPL31 UQCRB SRP14 H2AC19 C19orf53 PFDN5 TMED3 FTH1
SCG5 RPL15 POMP ANXA5 EIF4A2 SLIRP TMSB4X CSTB RPS27L POLR2L RPL36AL DDAH1 VDAC2 RPL29 COXFA4 UBA52 P4HA1 SKP1 RPL30 RPL24 MXRA7 COX7B CALM2 UCHL3 UBE2E1

Down-regulated or lower (350):
AARS1, ACADVL, ACLY, ACTB, ACTG1, ACTG2, ACTN1, ACTN4, ACTR1A, ADAMTS1, ADM, AGPAT1, AKR1B1, AKT1, ALCAM, ALDOA, AMOTL2, ANXA6, APEX1, ARF1, ARHGAP29, ARHGDIA, ARMCX2, ARPC1A, ARPC1B,
ASPM, ATP5F1B, ATP6V1E1, AURKA, BABAM1, BASP1, BDKRB1, BNIP3, BUB3, BZW1, C11orf58, CALM3, CALR, CALU, CAMK2N1, CANX, CAP1, CAPRIN1, CAV1, CAVIN1, CCL2, CCN2, CCNA2, CCNB1, CCND1,
CCT2, CCT3, CCT4, CCT5, CCT7, CD248, CDC20, CDC25B, CDC42EP3, CDCA8, CDK2AP1, CDK4, CEMIP, CFL1, COL1A1, COL4A2, COL6A1, COL6A2, COL6A3, CORO1C, COTL1, CPNE1, CRELD2, CS, CSGALNACT1,
CSRP1, CTPS1, CXCL12, CYC1, CYCS, DBI, DDB1, DDX39A, DDX39B, DEK, DHCR24, DHX15, DKK1, DNMT1, DSE, DUT, EEF2, EHD2, EIF1, EIF3B, EIF3CL, EIF4A1, EIF4A3, EIF4G1, EIF4H,
EMP1, ENO1, ENO2, EPAS1, EXTL2, FBL, FBN2, FBXL7, FERMT2, FIBP, FLNA, FLNC, FLOT1, FN1, FOSL1, FOXM1, FSCN1, FST, FZD7, GALNT1, GANAB, GAPDH, GJA1, GLO1, GNAI2,
GNB1, GNB2, GNG12, GOT2, GPAA1, GPI, GPRC5A, GREM1, GYS1, H2AZ1, HDGF, HDLBP, HGS, HK1, HMGA1, HMGB1, HMGB2, HMGN2, HNRNPA1P10, HNRNPAB, HNRNPH3, HNRNPM, HNRNPU, HSP90AA1, HSP90AB1,
HSP90B1, HSPA5, HSPA8, HSPB1, HSPD1, HYOU1, ID1, ID3, IGFBP3, IGFBP4, ILK, IMPDH2, IRS1, ITGA5, KARS1, KCMF1, KDELR1, KDM1A, KIF20A, KPNA2, LAPTM4B, LMNA, LMNB2, LONP1, LOXL1,
LOXL2, LPAR1, LRRC59, MAGED1, MAP2K1, MAP7D1, MARCKS, MATR3, MCM2, MCM3, MCM6, MCM7, MELK, MGLL, MICAL2, MIR1244-3, MLF2, MRPL3, MSN, MTCH1, MXRA8, MYBL1, MYH10, MYH9, MYL9,
NBPF10, NDRG1, NDUFV1, NETO2, NID2, NONO, NPIPA1, NT5DC2, NUCLEOLIN, NUSAP1, ODC1, P4HB, PABPC1, PABPC4, PARL, PCBP1, PCDHGB3, PCNA, PCOLCE, PDHB, PEA15, PFKL, PFKP, PGAM1, PGK1,
PHB2, PIEZO1, PKM, PLAT, PLOD1, POM121C, PPIA, PPIF, PPP1CA, PPP1R3C, PPP2CA, PRC1, PRKAR1A, PRMT1, PRMT5, PRR13, PRRX2, PSAT1, PSMC3, PSMC5, PSMD2, PSMD6, PTBP1, PTGER2, PTGES3,
PTGS2, PTMA, PTMAP5, PTTG1, PTX3, PXN, QARS, RAB1B, RAI14, RANGAP1, RBMX, RGS4, RHOA, RIC8A, RND3, RNH1, RPL23A, RPL27A, RPLP0, RRM1, RRM2, RTN4, RUVBL2, SAE1, SARS1,
SCD, SCRN1, SEPTIN9, SERPINE1, SERPINH1, SF3B2, SFPQ, SFRP1, SH3BP4, SHC1, SLC16A3, SLC25A5, SNRPA, SNRPB, SPDL1, SRM, SRSF1, SRSF2, SRSF3, SSRP1, STAU1, STIP1, SUPT16H, TAGLN, TARS1,
TFRC, TGFB1I1, TGFBI, THAP12, THBS1, THY1, TM4SF1, TMEM158, TMEM214, TMEM45A, TNIP1, TNS3, TOMM34, TOP2A, TPBG, TPM1, TPM4, TPX2, TRIM28, TRIOBP, TRMT5, TUBA1B, TUBA1C, TUBB, TUBB3,
TUBB4B, TUBB6, TUFM, TYMS, UBA1, UBC, UBE2C, UBE2D3, UBE2S, UGCG, UQCRC1, VCP, VIM, VPS35, WDR1, XRCC5, XRCC6, YIPF5, YWHAH, YWHAQ, YWHAZ, ZMPSTE24, ZNF207, ZWINT, ZYX
